Gene list: Brimonidine_NCI-H23
Species: Homo sapiens
Database: Harmonizome dataset Tahoe Therapeutics Tahoe 100M Perturbation Atlas
Description: Brimonidine perturbation in NCI-H23 cell line (Tahoe Therapeutics)
Set type: drug perturbation
Association: gene-drug perturbation associations by differential expression of gene following drug perturbation
Measurement: gene expression by RNA-seq

Increased expression (100):
AKAP12, KPNA4, TXNRD1, GRAMD1B, SMURF2, ELL2, HERC4, ITGB1, OSMR, YBX3, MCL1, VMP1, DOCK5, NABP1, SEMA3C, PTPN12, SLC4A7, MARCHF4, ERRFI1, CDK17, JMJD1C, ANO6, VCL, EGR1, HIVEP2,
SPRED2, ZSWIM6, POTEF, TFPI2, ITGA2, DDAH1, ACTR3, ACTN1, THSD4, SRGAP1, CCNL1, EIF4G3, WWTR1, RASAL2, TRIO, YAP1, SFPQ, PNPT1, EIF2AK2, SNAP25, SLC38A2, EXT1, CSNK1A1, KLF7, NFAT5,
PHLDA1, MYPN, BNIP3L, PDLIM5, SIPA1L1, SNX9, RICTOR, STC1, PITPNC1, ATP13A3, IMMP2L, RIMS2, TMEM41B, GBE1, PHLDB2, RTN4, GSK3B, CHIC2, MDGA2, RAB7A, PLSCR1, RNF145, STAT1, EXOC6B, PDE10A,
NRG1, ERC1, RUNX1, ETS1, WDR26, ATP11A, TM4SF1, BRD2, TANC2, CCDC91, LUZP1, CALD1, FMNL2, SYNE2, CTTNBP2NL, ETNK1, CDCP1, CAPZA1, LATS2, NR4A3, SLC2A3, MAN1A2, BMAL2, OGT, IFI6

Decreased expression (100):
GAPDH, HSPA5, HSP90B1, PTMA, TMSB10, VIM, HSP90AB1, CANX, RPL37, RPS8, RPS3, EEF2, NAP1L1, TPT1, CSDE1, RPL35A, PDIA4, GOLGA4, YWHAB, RPL12, GNAS, RPS27A, KDM3A, PABPC1, NUCKS1,
ENO1, RPS21, RPL19, RPL26, RPL37A, RPLP1, CALR, SRP72, AP3B1, RAB1A, CALU, RPS19, COPB2, RPL38, RACK1, RPS15, RPL34, RPL23, ARFGEF2, RPL32, CALM2, RPL8, RPL11, RPS4X, SRP54,
VDAC1, DEK, PDIA6, WDR45B, BBX, TOP2A, RPS12, RPS24, LMAN1, RPL5, RPS29, KMT2A, FTL, SCD, RPL13A, PREPL, SRRM2, GFPT1, RBPJ, RPL31, RPLP2, ARL6IP1, ZNF292, RERE, ACBD3,
HSPD1, HDLBP, SSR3, RPL36, SPDYA, PHF20, RPS27, RAD21, CCDC47, CCT4, CAMTA1, MYL12A, EIF4A1, NACA, RPS10, AHNAK, ZCCHC7, GARS1, SBNO1, OGA, NCOR1, RPS6, COPA, RPL9, HNRNPA2B1
